Organism: Homo sapiens
Source: Harmonizome dataset Tahoe Therapeutics Tahoe 100M Perturbation Atlas
Set type: drug perturbation
Association: gene-drug perturbation associations by differential expression of gene following drug perturbation
Measurement: gene expression by RNA-seq

Increased expression (100):
NDRG1, SAMD12, RPS2, SERPINA1, MYH14, VEGFA, ERRFI1, NTN4, PLOD2, TMEM45B, FAM13A, ARHGEF12, RPS6, DSPP, SNTB1, B4GALT5, RIN2, CLIC5, CEACAM1, TNS1, RHPN2, PPARD, ZBTB20, DNM2, TMC5,
SYNE2, AKAP9, RBCK1, OPTN, GOLM2, MAML3, BCL2L1, SERPINB1, CRYBG3, TJP2, RPL21, POFUT4, MTMR10, MYO10, MYH9, ARFGEF3, UBXN4, N4BP2L2, SLFN5, SPIRE1, ATP2B4, PLEKHA1, WLS, LOC112694756, LIMCH1,
MMP24OS, JMY, RPL3, TTC3, MYO5B, SLK, GNGT1, MINDY2, SULT2B1, FRY, SLC40A1, IFIT2, SRSF4, TNS4, ATP9A, VASP, EIF4G1, HIVEP1, GOLM1, TRIM56, ITPKC, APOL1, POTEF, RBMS2, ARID2,
NBR1, DIP2B, RPS18, TOP6BL, TMEM51, SH3BP2, OASL, ERO1A, UTRN, SLC6A8, PGCKA1, USP24, STAT3, FTL, ITGA3, PKP4, GOLT1B, SMAD3, NUPR1, SCNN1A, CREB3L1, EPC1, PPA2, CCSER1, PRKN

Decreased expression (100):
- HSPA5 (heat shock protein family A (Hsp70) member 5)
- PTMA (prothymosin alpha)
- HSP90B1 (heat shock protein 90 beta family member 1)
- TPT1 (tumor protein, translationally-controlled 1)
- PABPC1 (poly(A) binding protein cytoplasmic 1)
- UBC (ubiquitin C)
- TXNRD1 (thioredoxin reductase 1)
- TMSB10 (thymosin beta 10)
- RPS27A (ribosomal protein S27a)
- RAD21 (RAD21 cohesin complex component)
- EXT1 (exostosin glycosyltransferase 1)
- PDIA4 (protein disulfide isomerase family A member 4)
- KRT8 (keratin 8)
- AHNAK (AHNAK nucleoprotein)
- HSP90AB1 (heat shock protein 90 alpha family class B member 1)
- JUN (Jun proto-oncogene, AP-1 transcription factor subunit)
- RPL23 (ribosomal protein L23)
- ACTN4 (actinin alpha 4)
- ANXA2 (annexin A2)
- ARL6IP1 (ARL6 interacting reticulophagy regulator 1)
- EZR (ezrin)
- HNRNPA2B1 (heterogeneous nuclear ribonucleoprotein A2/B1)
- EPS8 (EGFR pathway substrate 8, signaling adaptor)
- ENO1 (enolase 1)
- SLC7A11 (solute carrier family 7 member 11)
- RPS3 (ribosomal protein S3)
- CTNNA1 (catenin alpha 1)
- OGA (O-GlcNAcase)
- AREG (amphiregulin)
- MBNL2 (muscleblind like splicing regulator 2)
- PDIA3 (protein disulfide isomerase family A member 3)
- PAN3 (poly(A) specific ribonuclease subunit PAN3)
- TRA2A (transformer 2 alpha homolog)
- DSCAM (DS cell adhesion molecule)
- CANX (calnexin)
- NAP1L1 (nucleosome assembly protein 1 like 1)
- KDM3A (lysine demethylase 3A)
- GARS1 (glycyl-tRNA synthetase 1)
- HSPD1 (heat shock protein family D (Hsp60) member 1)
- RPS24 (ribosomal protein S24)
- TOP1 (DNA topoisomerase I)
- CTNND1 (catenin delta 1)
- HSP90AA1 (heat shock protein 90 alpha family class A member 1)
- COG5 (component of oligomeric golgi complex 5)
- S100A10 (S100 calcium binding protein A10)
- SQSTM1 (sequestosome 1)
- MKLN1 (muskelin 1)
- TAF1D (TATA-box binding protein associated factor, RNA polymerase I subunit D)
- PCBP2 (poly(rC) binding protein 2)
- CD55 (CD55 molecule (Cromer blood group))
- HDLBP (high density lipoprotein binding protein)
- RPLP0 (ribosomal protein lateral stalk subunit P0)
- FBXO32 (F-box protein 32)
- KRT20 (keratin 20)
- CALR (calreticulin)
- ZMYM2 (zinc finger MYM-type containing 2)
- IFRD1 (interferon related developmental regulator 1)
- EMP1 (epithelial membrane protein 1)
- GAPDH (glyceraldehyde-3-phosphate dehydrogenase)
- TRIB1 (tribbles pseudokinase 1)
- RPLP2 (ribosomal protein lateral stalk subunit P2)
- RAB7A (RAB7A, member RAS oncogene family)
- ARIH1 (ariadne RBR E3 ubiquitin protein ligase 1)
- RAB1A (RAB1A, member RAS oncogene family)
- ZNF207 (zinc finger protein 207)
- KLF6 (KLF transcription factor 6)
- EEF2 (eukaryotic translation elongation factor 2)
- CSDE1 (cold shock domain containing E1)
- RBM39 (RNA binding motif protein 39)
- S100A6 (S100 calcium binding protein A6)
- YWHAZ (tyrosine 3-monooxygenase/tryptophan 5-monooxygenase activation protein zeta)
- TNFRSF10B (TNF receptor superfamily member 10b)
- NF1 (neurofibromin 1)
- RPL12 (ribosomal protein L12)
- LAMB3 (laminin subunit beta 3)
- NUCKS1 (nuclear casein kinase and cyclin dependent kinase substrate 1)
- RHEB (Ras homolog, mTORC1 binding)
- TES (testin LIM domain protein)
- AKAP13 (A-kinase anchoring protein 13)
- NPM1 (nucleophosmin 1)
- GCLC (glutamate-cysteine ligase catalytic subunit)
- PTK2 (protein tyrosine kinase 2)
- GMDS (GDP-mannose 4,6-dehydratase)
- PSME4 (proteasome activator subunit 4)
- IARS1 (isoleucyl-tRNA synthetase 1)
- LYZ (lysozyme)
- RPS21 (ribosomal protein S21)
- THOC2 (THO complex subunit 2)
- LMNA (lamin A/C)
- RPLP1 (ribosomal protein lateral stalk subunit P1)
- RPS5 (ribosomal protein S5)
- VMP1 (vacuole membrane protein 1)
- ZFAND3 (zinc finger AN1-type containing 3)
- WSB1 (WD repeat and SOCS box containing 1)
- P4HB (prolyl 4-hydroxylase subunit beta)
- DNAJC3 (DnaJ heat shock protein family (Hsp40) member C3)
- TM4SF1 (transmembrane 4 L six family member 1)
- RPS25 (ribosomal protein S25)
- ANKRD12 (ankyrin repeat domain 12)
- IPO7 (importin 7)

Gene set: L-Thyroxine (sodium salt pentahydrate)_HT-29
L-Thyroxine (sodium salt pentahydrate) perturbation in HT-29 cell line (Tahoe Therapeutics)
